Gene list: Lin28 Affect Embryonic Lung GSE122919 2
Species: Mus musculus
Database: Enrichr library RNAseq Automatic GEO Signatures Mouse
Study: GSE122919
Set type: genes differentially expressed between conditions of a GEO RNA-seq study

Up-regulated or higher (250):
Rhoq Zfp324 Gdf11 Zfp955b Snai1 Pa2g4 Noa1 Mthfd1l Rpl3-ps1 Mief1 Ywhag Pttg1 Fbxl19 Atp8b3 Plekho1 Prr3 Nomo1 Ube2m Srgap3 Gm15645 Aaas Ssbp3 Rcc2 Gm13394 Ephb2
Nkain1 Zfp770 Samd1 Zmynd19 Fbxl14 Tubb2b Fam53c Eif4e2 Gpsm1 Samd4b Ddx28 Pdxk GM20390 Map3k10 Lrp3 Dchs1 Ado Zbtb5 Ppp1r11 Ier5 Camk2n2 Homer3 Cnot11 Msl1 Marcks
Ing1 Rhobtb2 Metrn Rest Lrrc17 Ino80e Mex3a Sulf2 Phf13 Smarcc1 Men1 Rpusd2 4930503L19Rik Rbm14 Gm7293 Wbp11 Tnrc6b Mepce Gm5909 Gm14542 Sall2 Gm8602 Plagl2 Zxda Basp1
Efna2 Armcx2 Bcl7c Tut1 Dact3 Cacnb3 Tmeff1 Nfatc4 Rhno1 Cachd1 Cdc34 Thop1 Lsm12 Ttll12 Phf23 Igf2bp1 Zfp12 Ercc6l2 Sec16b Ankrd13b Spats2 Adnp Itgb5 Sbk1 Eif5a
Camkv Gstm5 Fbxw19 Srsf9 Fndc4 Insyn1 Socs1 Mcm8 Ampd2 Mlec Fscn1 Nmral1 Pdcd7 Hnrnpa0 Knop1 Fbxl18 Kdm2a Pnoc E2f6 Bcorl1 Zfp934 BC035947 Pip4k2b Lmnb2 Eif4enif1
Cog5 AU022252 Eid2 Emilin1 Sox12 Zswim4 Zfp786 Plekhg2 Inka1 Tmem119 Edaradd Trim59 Numbl Abhd8 Chtf18 Entpd7 Brsk1 B4galt2 Zfp697 Pcbp4 Nop16 Lpar2 Calr Zfp516 Pcbp1
Arsi Igsf9 Sh3bp1 Hk2 Chchd2l2 Grk6 Hyou1 Stt3b Cdk2ap1 Zfp30 Dnajb1 Arhgap39 Rad23b Gm10479 Ppp1r14b Sema6c Hcn3 Set Sufu Kif18b Zfp553 Zbtb12 Ier5l St3gal2 Nfya
Eif3s6-ps4 Ccnf Ephb3 Zfp281 Nicol1 Gm28661 Gm13464 Dvl2 Csnk1e Snrpn Mtmr4 mt-Nd6 Wdr74 Rab35 Polr2h Dennd2a Vcpkmt Nes Oaf Midn Gm17709 Sf3b4 Pcdhgb2 Ccdc85c Phlda3
Rbm15b Marcksl1 1810055G02Rik Foxo4 Itga5 Sap30l Cdh24 Ybx1 Rap2b Nynrin Zcchc3 Samd14 Alyref Nme1 Pdzd4 Dnph1 Cep250 Usp27x Yap1 Zscan22 Zfp768 Daxx Cbx8 Gm7993 Zfp319
Slc6a9 Ergic1 Gspt1 Tbc1d13 Bglap3 Sec61b Rad54l2 Rtn4 Cers1 Cbx2 Ndufa12 Ticrr Efna4 Zfp82 B430203G13Rik Shf Txlna Sox4 Fancf Ssrp1 Ythdf1 Lmtk3 Ints5 Pla2g4b BC030867

Down-regulated or lower (250):
Rsph1 H60c Mx2 Morn5 Spopl Cfap126 Stat1 Selenbp2 Hdac9 Cacna1e Rsph4a Cd4 Apobr Cstad Erich2 Agr3 Hck Dnah3 Cdc20b Fam81b Gm7334 H2-D1 Itgal Hsd11b1 Khdc4
Sftpd Slc35a3 Hacl1 Higd1b Wif1 Ccdc146 Gm12919 Ppil6 Ak7 Trappc12 Ccdc13 Tbk1 Efcab10 Scgb1a1 Vnn1 Iah1 Ndufs6b Trp73 Oasl1 Parp14 Tekt4 Drc7 Stfa2 Sycp1 Ceacam2
Pira2 Erln Fancc Nbeal1 Dnajc1 Siglece Ccser2 Odad2 Susd6 Arap2 Stk33 Hes7 Cstdc4 Gm5621 Ifi44 Lyz1 Slc34a2 Epn2 Sec61bl Ifi203 Ak8 Cfap221 BC100530 Cimap3 Klhdc9
Stambp Akap5 Ly6c2 AU021092 Slc25a40 Cfap206 Gm12099 Ankrd23 Prdm1 Cdc5lrt10 Adgrg5 Tmem212 Pirb Foxn2 Lrrc78 Atxn7 Dnah10 Cfap44 Pgc Ostm1 Slc35b3 1700084J12Rik Morn1 Osbpl8 Meig1
Ccdc142 Spmip6 Togaram2 Rtp4 Nme9 Ccdc17 1700010I14Rik Cimap1b Aldh6a1 S100a8 Ccdc180 Clec1a Cfap61 Aga Zmynd10 Plin5 Rsph14 Ccdc162 Prcd Dnah12 Acad11 Drc11 Ttc29 Oas1g Gm9493
Ifih1 Ccnd3-ps Slc16a4 Pierce1 Rag1 H2-Aa Fnbp4 Cox7b Rp1 Endou Dnah17 Mettl21e H2bc21 Dynlt4 Rassf4 Lrrc43 Sec31b Daw1 Cdc5lrt7 Lrrc71 Fam177a Ttc39b Spag6l Dmkn Sgcg
Chi3l1 Ngly1 Gm8226 Ngp Pigv Drc10 Cfap161 Gstm6 Lcn2 Myo15b Lrrc23 Olfm4 Spef2 Mboat2 Cfap69 Dnah5 Oxr1 Cfap70 Gm5398 Sell Micu3 Dnali1 Ttll6 Gm11222 Lrrk2
Ttll13 Tchh Tmem87a Cimip2c Eif2ak2 Oas1c Ear2 Oga Tnr Cfap65 Ugt1a6a Gm12070 Yipf6 Prr29 Gas2l2 BC051019 Retnla Akap14 Kmt5b Ccdc87 Dnah11 Ccdc191 Kash5 Cfap263 Gpihbp1
Dnai3 Cfap95 Zfp474 Mplkipl1 Adgb Morn3 1700012B09Rik Ccdc39 2610028H24Rik Irf7 Ntn5 Stfa1 Pik3c2g Ltf Mslnl Cfap52 6820408C15Rik S100a9 Ikbkg Dpm1 Bloc1s2-ps Sec14l3 Srp54b Cfap144 Rnpc3
Rsph3b Ccdc170 Dynlrb2 Primpol Rspo4 Gbp8 Drc12 Tmem230 B3gat2 Sepsecs Ccna1 H2-K1 Gm10052 Cfap46 Dpyd Trim34a Saxo4 Gnmt Nek11 Nod2 Il18r1 Cdhr3 Spag16 Mrap2 Gm12033
